Organism: Homo sapiens
Source: Enrichr library LINCS L1000 Chem Pert
Set type: genes differentially expressed after treatment with a drug or compound
Resource: https://clue.io/

Up-regulated or higher (45):
- ABCC5 (ATP binding cassette subfamily C member 5)
- ADAT1 (adenosine deaminase tRNA specific 1)
- ANOS1 (anosmin 1)
- CA2 (carbonic anhydrase 2)
- CBS (cystathionine beta-synthase)
- CD14 (CD14 molecule)
- CHI3L1 (chitinase 3 like 1)
- CRISPLD2 (cysteine rich secretory protein LCCL domain containing 2)
- DAPK1 (death associated protein kinase 1)
- EGFR (epidermal growth factor receptor)
- EPHB2 (EPH receptor B2)
- FADS3 (fatty acid desaturase 3)
- GCLM (glutamate-cysteine ligase modifier subunit)
- GLS (glutaminase)
- GNAI1 (G protein subunit alpha i1)
- H2BC12 (H2B clustered histone 12)
- H2BC12L (H2B clustered histone 12 like)
- HMOX1 (heme oxygenase 1)
- ID3 (inhibitor of DNA binding 3)
- IGFBP3 (insulin like growth factor binding protein 3)
- IGHM (immunoglobulin heavy constant mu)
- IGKC (immunoglobulin kappa constant)
- IGKV1-5 (immunoglobulin kappa variable 1-5)
- IGL (immunoglobulin lambda locus)
- INHBB (inhibin subunit beta B)
- ITM2A (integral membrane protein 2A)
- ME1 (malic enzyme 1)
- NEFL (neurofilament light chain)
- NEFM (neurofilament medium chain)
- NPTX2 (neuronal pentraxin 2)
- NRG1 (neuregulin 1)
- NTRK2 (neurotrophic receptor tyrosine kinase 2)
- PLBD1 (phospholipase B domain containing 1)
- PLK2 (polo like kinase 2)
- PTGER4 (prostaglandin E receptor 4)
- RHOBTB3 (Rho related BTB domain containing 3)
- RUBCNL (rubicon like autophagy enhancer)
- RUNX1 (RUNX family transcription factor 1)
- SESN1 (sestrin 1)
- SLC39A8 (solute carrier family 39 member 8)
- SLC7A11 (solute carrier family 7 member 11)
- TENT5A (terminal nucleotidyltransferase 5A)
- TGFBI (transforming growth factor beta induced)
- UCHL1 (ubiquitin C-terminal hydrolase L1)
- WIF1 (Wnt inhibitory factor 1)

Down-regulated or lower (54):
ACOT7 ACP3 ACSM3 ALDH1A3 APOD ARHGAP29 ASCL1 ASRGL1 BST2 CALML4 CAMK2N1 CCNE2 CCP110 CLMN CMAHP CRYBG1 CSF2RB CXCR4 EAPP ETV1 FAM162A FOLH1 FXYD3 G0S2 H4C3
HDAC9 HES1 IGFBP2 IL1B IL1RN LGALS3BP LRIG1 MAGEA12 MAGEA3 MAGEA6 MAPT MEIS1 MMP12 MSMB PBX1 PCK1 PDCD4 PEX11A PTGIS SLC44A4 SPDEF SPP1 SPTSSA SULF1 TFAP2B
TGFB1I1 TNFSF10 TSC22D1 TSPAN1

Set: LJP006 PC3 24H-withaferin-a-1.11
